Organism: Homo sapiens
Source: Harmonizome dataset Tahoe Therapeutics Tahoe 100M Perturbation Atlas
Set type: drug perturbation
Association: gene-drug perturbation associations by differential expression of gene following drug perturbation
Measurement: gene expression by RNA-seq

Increased expression (100):
- RPL23 (ribosomal protein L23)
- CEP250 (centrosomal protein 250)
- MYH9 (myosin heavy chain 9)
- RPL19 (ribosomal protein L19)
- FTH1 (ferritin heavy chain 1)
- VEGFA (vascular endothelial growth factor A)
- MLLT6 (MLLT6, PHD finger containing)
- LASP1 (LIM and SH3 protein 1)
- KRT8 (keratin 8)
- ITGA3 (integrin subunit alpha 3)
- HNRNPA2B1 (heterogeneous nuclear ribonucleoprotein A2/B1)
- PLEC (plectin)
- EEF2 (eukaryotic translation elongation factor 2)
- SET (SET nuclear proto-oncogene)
- NDRG1 (N-myc downstream regulated 1)
- LOC112694756 (uncharaterized LOC112694756)
- ERBB2 (erb-b2 receptor tyrosine kinase 2)
- TMSB4X (thymosin beta 4 X-linked)
- SRRM2 (serine/arginine repetitive matrix 2)
- ACSS2 (acyl-CoA synthetase short chain family member 2)
- HSPA8 (heat shock protein family A (Hsp70) member 8)
- KRT18 (keratin 18)
- ACTG1 (actin gamma 1)
- NCOA3 (nuclear receptor coactivator 3)
- LUC7L3 (LUC7 like 3 pre-mRNA splicing factor)
- PTMA (prothymosin alpha)
- GRB10 (growth factor receptor bound protein 10)
- CEMIP (cell migration inducing hyaluronidase 1)
- RAB6A (RAB6A, member RAS oncogene family)
- SRCIN1 (SRC kinase signaling inhibitor 1)
- LMNA (lamin A/C)
- PRRC2B (proline rich coiled-coil 2B)
- RPL3 (ribosomal protein L3)
- NCOR2 (nuclear receptor corepressor 2)
- NONO (non-POU domain containing octamer binding)
- GPRC5A (G protein-coupled receptor class C group 5 member A)
- HNRNPA1 (heterogeneous nuclear ribonucleoprotein A1)
- HRNR (hornerin)
- RPS3 (ribosomal protein S3)
- NIBAN2 (niban apoptosis regulator 2)
- KIF1A (kinesin family member 1A)
- HLA-C (major histocompatibility complex, class I, C)
- SREBF2 (sterol regulatory element binding transcription factor 2)
- HSP90AB1 (heat shock protein 90 alpha family class B member 1)
- NFKBIZ (NFKB inhibitor zeta)
- MUC6 (mucin 6, oligomeric mucus/gel-forming (gene/pseudogene))
- MIDEAS (mitotic deacetylase associated SANT domain protein)
- MLPH (melanophilin)
- PNN (pinin, desmosome associated protein)
- B2M (beta-2-microglobulin)
- EIF4H (eukaryotic translation initiation factor 4H)
- PPP1R9B (protein phosphatase 1 regulatory subunit 9B)
- ZMYND8 (zinc finger MYND-type containing 8)
- BHLHE40 (basic helix-loop-helix family member e40)
- TPM3 (tropomyosin 3)
- HLA-B (major histocompatibility complex, class I, B)
- INSIG1 (insulin induced gene 1)
- DYNC1H1 (dynein cytoplasmic 1 heavy chain 1)
- CCNY (cyclin Y)
- YWHAG (tyrosine 3-monooxygenase/tryptophan 5-monooxygenase activation protein gamma)
- ACIN1 (apoptotic chromatin condensation inducer 1)
- RPL35A (ribosomal protein L35a)
- FLNA (filamin A)
- CWC25 (CWC25 spliceosome associated protein)
- AHDC1 (AT-hook DNA binding motif containing 1)
- MINK1 (misshapen like kinase 1)
- CNOT12 (CCR4-NOT transcription complex subunit 12)
- GOLGA2 (golgin A2)
- EPPK1 (epiplakin 1)
- HNRNPUL1 (heterogeneous nuclear ribonucleoprotein U like 1)
- STIP1 (stress induced phosphoprotein 1)
- TPD52 (tumor protein D52)
- FAM13A (family with sequence similarity 13 member A)
- HSPA9 (heat shock protein family A (Hsp70) member 9)
- ESYT2 (extended synaptotagmin 2)
- ACTN1 (actinin alpha 1)
- BCL9L (BCL9 like)
- NFE2L1 (NFE2 like bZIP transcription factor 1)
- DSPP (dentin sialophosphoprotein)
- PFKP (phosphofructokinase, platelet)
- CALR (calreticulin)
- STARD3 (StAR related lipid transfer domain containing 3)
- SPTAN1 (spectrin alpha, non-erythrocytic 1)
- CNBP (CCHC-type zinc finger nucleic acid binding protein)
- EEF1G (eukaryotic translation elongation factor 1 gamma)
- RSRC2 (arginine and serine rich coiled-coil 2)
- KRT7 (keratin 7)
- HNRNPH1 (heterogeneous nuclear ribonucleoprotein H1)
- BCL3 (BCL3 transcription coactivator)
- ZMIZ1 (zinc finger MIZ-type containing 1)
- MKRN1 (makorin ring finger protein 1)
- ARGLU1 (arginine and glutamate rich 1)
- PACSIN2 (protein kinase C and casein kinase substrate in neurons 2)
- SUPT6H (SPT6 homolog, histone chaperone and transcription elongation factor)
- HNRNPU (heterogeneous nuclear ribonucleoprotein U)
- EEIG1 (estrogen-induced osteoclastogenesis regulator 1)
- TP53INP2 (tumor protein p53 inducible nuclear protein 2)
- SMARCA4 (SWI/SNF related BAF chromatin remodeling complex subunit ATPase 4)
- CTNND1 (catenin delta 1)
- APLP2 (amyloid beta precursor like protein 2)

Decreased expression (100):
GAPDH, HSPA5, CATSPERB, TRPS1, YWHAB, CDK12, HSP90AA1, EXT1, CCNI, RIMS2, RPS6KA3, ZNF217, ACACA, PTPRK, NF1, STAU1, FNDC3A, CCND1, ASPH, MAPK8, ALCAM, EXOC4, S100A9, SERPINB4, FNDC3B,
TC2N, PIK3R3, EFNA5, UBC, VMP1, TMEM123, OSMR, DNAH14, ITGA2, ITCH, RARRES1, ZSWIM6, SLFN5, NRIP1, SCD, NIPBL, BPTF, STRN3, AHNAK, MT2A, INTS6, MAP4, NEDD4L, GLCCI1, PARD3,
PABPC1, SEMA3C, NUCKS1, JMJD1C, TPT1, PARP14, CANX, INPP4B, SMYD3, SBF2, BCAS3, RICTOR, NCOA7, DLG1, TCN1, PDIA3, PATJ, NAMPT, ATF6, IL1RAPL2, ASCC3, STXBP4, SLC12A2, SCFD1, THSD4,
CDK13, TAX1BP1, ARHGAP32, PDE4D, USP34, LMAN1, UBE2K, HSP90B1, NTN4, SERPINB3, S100A8, RERE, ARID4B, STK4, OLA1, ASH1L, RAB7A, RPS6KB1, STAT1, IMMP2L, RNF19A, ITFG1, GPHN, MYO6, IER3

Gene set: Fumaric acid_BT-474
Fumaric acid perturbation in BT-474 cell line (Tahoe Therapeutics)
